Organism: Homo sapiens
Source: Enrichr library LINCS L1000 Chem Pert Consensus Sigs
Set type: genes differentially expressed after treatment with a drug or compound
Resource: https://maayanlab.cloud/sigcom-lincs/#/Download

Up-regulated or higher (245):
ABCB6, ABCG2, ADAMTS5, AHNAK, ALDOB, ALG8, ALOX5AP, ALPL, ANKRD49, ANPEP, APOA1, APOL2, APOLD1, ARG1, ARPC4, ASS1, ATN1, AXIN1, BASP1, BHLHE41, BMPR1A, BPI, C4BPB, CAMK2N1, CASP10,
CCDC90B, CCDC92, CCL18, CCL4, CCN3, CCND2, CD14, CD79A, CDC42, CDC42EP3, CDC42SE1, CDH17, CDHR5, CEACAM8, CES1, CES3, CIAO3, CLC, CLNS1A, COL5A1, COMMD3, CPD, CPS1, CREBZF, CRIP1,
CRK, CTSV, CXADR, CXCL8, CYBB, DAB2, DAPK1, DEFA4, DKK2, DLL3, DNAJC1, DYNC2H1, EAPP, ECI1, EED, ELAVL3, EMP1, EMP3, ENPP1, ETNK1, EVI2A, F13A1, F7, FAR2, FBN2,
FCN1, FGB, FGFR3, FOXC1, FOXO4, FSD1, GAB2, GAS1, GHR, GOLIM4, GOLT1B, GP1BB, GPC3, GPER1, GRAMD2B, GRB14, GTF3A, GULP1, HACD1, HMG20B, HOXB2, HOXB6, HOXB7, HOXC10, HOXC6,
IGF2BP3, INPPL1, IPO5, IRF4, IRF8, IRS2, ITIH5, ITPK1, KCNJ16, KIF20A, KLHDC2, KPNB1, KRT17, KRT7, KRT8, LACTB2, LAPTM4B, LGR5, LRIF1, LTBP2, MAFB, MAGEA1, MAGEA12, MAGEA3, MAGEA6,
MAMLD1, MAP2K6, MARCKS, MBD2, MELK, MEP1A, MEX3D, MGAM, MLLT3, MME, MORN1, MRPL15, MS4A3, MS4A6A, MUC16, NANOG, NAP1L3, NAT1, NEFH, NFKB2, NFKBIB, NINJ1, NNMT, NOTCH1, NOTCH2,
NPDC1, NPEPL1, NTS, NUP85, NVL, OPTN, OXTR, PAK1, PALM, PCOLCE2, PCSK1N, PDGFD, PDZK1, PERP, PEX11A, PF4, PFKP, PGAM1, PICALM, PIEZO1, PIM2, PIP, PLCB1, PLEKHS1, PLIN1,
PLOD3, PNOC, PRKCQ, PRUNE2, PTMS, PTX3, PUDP, PWWP3A, RAD51AP1, RDX, RELB, RGS2, ROBO1, RRAS2, RRM2, RSF1, S100A12, S100A6, S100A8, S100A9, SAR1B, SATB2, SCD5, SCGB1D2, SCGB2A2,
SCN3A, SECTM1, SELENOP, SEPHS2, SERPINA1, SGK1, SLA, SLC1A1, SLC26A3, SLC27A2, SLC2A3, SLC7A7, SMC1A, SOSTDC1, SSX1, ST6GAL1, STON1, STUB1, SUCLA2, TFAP2C, TGFBR2, THBS1, TIMM9, TIMP2, TIMP4,
TM4SF20, TMEM100, TMEM126B, TMEM135, TNC, TNFSF4, TNIP1, TOX3, TSEN2, UBE3C, UCP2, UGT2B28, USP9X, VCAN, WASHC4, WDR6, WNK1, XPO7, ZBED2, ZNF205

Down-regulated or lower (246):
FABP5, TGFBI, OVGP1, SCGB1A1, SHB, IL13RA2, ENPEP, TPD52L1, AZGP1, VNN1, MB, PHLDA1, ISL1, YPEL1, NPY, CYB5R1, MOXD1, TFPI2, SMAGP, MYL1, HBEGF, GUCY1A1, DNAJA3, PGC, GPX3,
SPRY2, SFRP1, KDM5D, MACF1, NXT1, FRZB, FXYD3, NBL1, IL1R1, FABP4, MAGED1, FOS, ATP5F1E, SLC75A1, TSPYL5, TTN, MDK, ADORA2B, DUSP5, EPHA3, ECM1, IL1RN, ANXA10, GTPBP8, TCIM,
CSRP1, PITX1, VLDLR, SPARCL1, PCDH17, POLR2L, CSTB, GSTT1, LGALS3BP, COQ8A, MEIS2, HLA-C, TNNC1, ANO1, LCK, NKX3-1, XPNPEP1, TKTL1, DYRK3, TESC, SEMA4C, POLR2I, MMP7, COCH, UBQLN2,
TSPAN8, SH3YL1, ABLIM1, AMIGO2, KLHL41, PLA2G2A, MYCBP, YME1L1, HLA-B, PMEPA1, RRAGD, DLD, TBX3, CYP4B1, DES, SST, PLXNB2, CD46, SERPINA3, RBP1, DSTN, KANK1, PLXDC1, VEGFA, TACSTD2,
F3, KIAA0930, TUFT1, AKR1B10, JAG1, HSPA2, AQP1, TSPAN13, KLF11, ATP1A1, VCAM1, CITED2, SAT1, BUB1B, LAMP3, MGP, MT1F, WWTR1, MBP, TBX2, FLNA, SRPX, SLC24A3, NSFL1C, RNASE1,
CFI, GPM6B, DDX3Y, PLXNA2, SIK1, CSTA, LYZ, CDC25B, ID1, CADM1, SPON2, PTGS2, CPB1, DSC3, NDRG2, ASPN, LSM5, PRPS2, BTBD3, ACTA1, MLF1, DFFB, MTCL1, FAM3C, PRKAR2B,
NUPR1, EPHX1, HERC5, CDH19, WIPI2, GPNMB, IL1R2, HPGD, MOCOS, LHFPL6, TNNI1, GAP43, GATA6, MEF2C, DUSP1, ADGRF5, NDUFA3, IFITM1, TM7SF3, CST3, SERPINA5, NRIP3, MX1, RHOB, THBD,
RFC2, HS3ST1, PTHLH, AMMECR1, NMU, RNF167, ALOX5, GEM, DLK1, CRISP3, IFI27, KCNE4, CXCL5, EFNB2, PPP1R3C, QSOX1, PKP3, HLA-F, HLA-DQA1, KRT13, STK10, RPS4Y1, LCP1, SDC1, HPCAL1,
SMS, ALDH2, RHCG, CKM, ST3GAL5, DNAJC12, IER2, DRAP1, DNM1L, CST7, ISCU, GADD45A, ZFP36L1, NSG1, UNC13B, CPE, OLFML2B, COX17, SPRR3, JUNB, EIF1AY, PDLIM3, ARL6IP1, ACTN2, TGFA,
MLPH, CXCR4, RAB14, ACTG2, TM4SF1, ARG2, MSN, SFRP4, MAOA, FKBP1B, LY6D, SEC61G, IGFBP4, FAM162A, A2M, GPX2, DYNLL1, MYH11, THBS4, PLEKHA5, CD59

Set: Chlorothiazide
